Organism: Homo sapiens
Source: Enrichr library LINCS L1000 Chem Pert
Set type: genes differentially expressed after treatment with a drug or compound
Resource: https://clue.io/

Up-regulated or higher (38):
- PRAME (PRAME nuclear receptor transcriptional regulator)
- VAMP3 (vesicle associated membrane protein 3)
- WARS1 (tryptophanyl-tRNA synthetase 1)
- LYN (LYN proto-oncogene, Src family tyrosine kinase)
- RTN1 (reticulon 1)
- ABCG1 (ATP binding cassette subfamily G member 1)
- MTHFD2 (methylenetetrahydrofolate dehydrogenase (NADP+ dependent) 2, methenyltetrahydrofolate cyclohydrolase)
- FOLR1 (folate receptor alpha)
- HOXD1 (homeobox D1)
- NR3C1 (nuclear receptor subfamily 3 group C member 1)
- ASNS (asparagine synthetase (glutamine-hydrolyzing))
- UCHL1 (ubiquitin C-terminal hydrolase L1)
- THBS1 (thrombospondin 1)
- EIF4EBP1 (eukaryotic translation initiation factor 4E binding protein 1)
- KCTD12 (potassium channel tetramerization domain containing 12)
- PHGDH (phosphoglycerate dehydrogenase)
- SLC7A11 (solute carrier family 7 member 11)
- PIEZO2 (piezo type mechanosensitive ion channel component 2)
- CLIC5 (CLIC family member 5)
- DDIT4 (DNA damage inducible transcript 4)
- MNDA (myeloid cell nuclear differentiation antigen)
- CHI3L1 (chitinase 3 like 1)
- GAB2 (GRB2 associated binding protein 2)
- AREG (amphiregulin)
- PIK3C2B (phosphatidylinositol-4-phosphate 3-kinase catalytic subunit type 2 beta)
- ENPP2 (ectonucleotide pyrophosphatase/phosphodiesterase 2)
- LAMP3 (lysosome associated membrane protein 3)
- ADH1B (alcohol dehydrogenase 1B (class I), beta polypeptide)
- CCDC6 (coiled-coil domain containing 6)
- CNN3 (calponin 3)
- PLS3 (plastin 3)
- STXBP1 (syntaxin binding protein 1)
- LMNA (lamin A/C)
- HOMER2 (homer scaffold protein 2)
- HLA-DQA1 (major histocompatibility complex, class II, DQ alpha 1)
- SFTPC (surfactant protein C)
- RCAN1 (regulator of calcineurin 1)
- RGS5 (regulator of G protein signaling 5)

Down-regulated or lower (24):
BZW2 CDO1 CRYAB CSTA CXCL8 CYTL1 FGF13 GRWD1 HCAR3 IGF2BP3 KRT13 MUC4 NLGN4X NR1H2 NR2F2 NSDHL OSR2 PGAM1 S100P SLC1A1 SLC6A8 STK26 TSPAN1 ZNF185

Gene set: LJP007 HEPG2 24H-bosutinib-3.33
